Gene set: BRD-K94012289_OSI-027_MCF10A_3_h_1.11_um
Species: Homo sapiens
Database: Harmonizome dataset LINCS L1000 CMAP Signatures of Differentially Expressed Genes for Small Molecules
Set type: small molecule perturbation
Association: gene-small molecule associations by differential expression of gene following small molecule perturbation
Measurement: gene expression by L1000 assay

Increased expression (64):
- 1060P11.3
- ADAM10 (ADAM metallopeptidase domain 10)
- ADGRG6 (adhesion G protein-coupled receptor G6)
- AKAP9 (A-kinase anchoring protein 9)
- AMDHD2 (amidohydrolase domain containing 2)
- APOBEC3B (apolipoprotein B mRNA editing enzyme catalytic subunit 3B)
- AQP3 (aquaporin 3 (Gill blood group))
- BNIP3L (BCL2 interacting protein 3 like)
- CAV1 (caveolin 1)
- CAV2 (caveolin 2)
- CBLB (Cbl proto-oncogene B)
- CCN2 (cellular communication network factor 2)
- CD55 (CD55 molecule (Cromer blood group))
- CDH1 (cadherin 1)
- CDKN1B (cyclin dependent kinase inhibitor 1B)
- CHIC2 (cysteine rich hydrophobic domain 2)
- CHRDL1 (chordin like 1)
- CITED2 (Cbp/p300 interacting transactivator with ED-rich tail 2)
- COL6A3 (collagen type VI alpha 3 chain)
- DAAM1 (dishevelled associated activator of morphogenesis 1)
- DHRS3 (dehydrogenase/reductase 3)
- DSP (desmoplakin)
- EGFR (epidermal growth factor receptor)
- FN1 (fibronectin 1)
- GNPTAB (N-acetylglucosamine-1-phosphate transferase subunits alpha and beta)
- GPX3 (glutathione peroxidase 3)
- GRB7 (growth factor receptor bound protein 7)
- GSN (gelsolin)
- HBP1 (HMG-box transcription factor 1)
- HLA-DQA1 (major histocompatibility complex, class II, DQ alpha 1)
- HMOX1 (heme oxygenase 1)
- IFI16 (interferon gamma inducible protein 16)
- IFITM1 (interferon induced transmembrane protein 1)
- IGF1R (insulin like growth factor 1 receptor)
- IGL (immunoglobulin lambda locus)
- ITM2A (integral membrane protein 2A)
- KCNMA1 (potassium calcium-activated channel subfamily M alpha 1)
- KIF14 (kinesin family member 14)
- KLF2 (KLF transcription factor 2)
- KLHDC2 (kelch domain containing 2)
- KRT15 (keratin 15)
- MTUS1 (microtubule associated scaffold protein 1)
- MYOF (myoferlin)
- NR3C1 (nuclear receptor subfamily 3 group C member 1)
- NUPR1 (nuclear protein 1, transcriptional regulator)
- PAPSS2 (3'-phosphoadenosine 5'-phosphosulfate synthase 2)
- PIK3CA (phosphatidylinositol-4,5-bisphosphate 3-kinase catalytic subunit alpha)
- RARRES1 (retinoic acid receptor responder 1)
- RBPMS (RNA binding protein, mRNA processing factor)
- RND3 (Rho family GTPase 3)
- SFRP1 (secreted frizzled related protein 1)
- SKAP2 (src kinase associated phosphoprotein 2)
- SPTBN1 (spectrin beta, non-erythrocytic 1)
- SQSTM1 (sequestosome 1)
- ST6GALNAC2 (ST6 N-acetylgalactosaminide alpha-2,6-sialyltransferase 2)
- STOM (stomatin)
- SYNE2 (spectrin repeat containing nuclear envelope protein 2)
- SYNM (synemin)
- TAX1BP1 (Tax1 binding protein 1)
- TFPI (tissue factor pathway inhibitor)
- TFPI2 (tissue factor pathway inhibitor 2)
- TMT1A (thiol methyltransferase 1A)
- TSC22D3 (TSC22 domain family member 3)
- TUBA1A (tubulin alpha 1a)

Decreased expression (38):
- AGT (angiotensinogen)
- ALB (albumin)
- ATF5 (activating transcription factor 5)
- C8orf33 (chromosome 8 open reading frame 33)
- CCT2 (chaperonin containing TCP1 subunit 2)
- CDC25A (cell division cycle 25A)
- CEACAM5 (CEA cell adhesion molecule 5)
- DACH1 (dachshund family transcription factor 1)
- DNAJA1 (DnaJ heat shock protein family (Hsp40) member A1)
- EREG (epiregulin)
- FASTKD5 (FASTK mitochondrial RNA regulator 5)
- GATM (glycine amidinotransferase)
- GLIPR1 (GLI pathogenesis related 1)
- GRIA2 (glutamate ionotropic receptor AMPA type subunit 2)
- GRPEL1 (GrpE like 1, mitochondrial)
- HSPA1A (heat shock protein family A (Hsp70) member 1A)
- IL17RB (interleukin 17 receptor B)
- JMJD6 (jumonji domain containing 6, arginine demethylase and lysine hydroxylase)
- KCTD14 (potassium channel tetramerization domain containing 14)
- LSM6 (LSM6 homolog, U6 small nuclear RNA and mRNA degradation associated)
- MARCKSL1 (MARCKS like 1)
- NAT1 (N-acetyltransferase 1)
- NOP56 (NOP56 ribonucleoprotein)
- NXT1 (nuclear transport factor 2 like export factor 1)
- PAH (phenylalanine hydroxylase)
- PPIF (peptidylprolyl isomerase F)
- PSAT1 (phosphoserine aminotransferase 1)
- RRS1 (regulator of ribosome synthesis 1)
- SFPQ (splicing factor proline and glutamine rich)
- SLC20A1 (solute carrier family 20 member 1)
- SLC7A1 (solute carrier family 7 member 1)
- SPINK1 (serine peptidase inhibitor Kazal type 1)
- SQLE (squalene epoxidase)
- SUB1 (SUB1 regulator of transcription)
- TARS1 (threonyl-tRNA synthetase 1)
- TF (transferrin)
- THY1 (Thy-1 cell surface antigen)
- TXNDC9 (thioredoxin domain containing 9)
